Organism: Homo sapiens
Source: Harmonizome dataset LINCS L1000 CMAP Signatures of Differentially Expressed Genes for Small Molecules
Set type: small molecule perturbation
Association: gene-small molecule associations by differential expression of gene following small molecule perturbation
Measurement: gene expression by L1000 assay

Increased expression (69):
- 1060P11.3
- ADIPOQ (adiponectin, C1Q and collagen domain containing)
- ADIRF (adipogenesis regulatory factor)
- AKAP9 (A-kinase anchoring protein 9)
- AMIGO2 (adhesion molecule with Ig like domain 2)
- AMOTL2 (angiomotin like 2)
- APOD (apolipoprotein D)
- BASP1 (brain abundant membrane attached signal protein 1)
- BCAM (basal cell adhesion molecule (Lutheran blood group))
- BHLHE41 (basic helix-loop-helix family member e41)
- BSG (basigin (Ok blood group))
- CCN2 (cellular communication network factor 2)
- CD59 (CD59 molecule (CD59 blood group))
- CDKN1B (cyclin dependent kinase inhibitor 1B)
- CDKN2A (cyclin dependent kinase inhibitor 2A)
- CEACAM6 (CEA cell adhesion molecule 6)
- CFD (complement factor D)
- CHMP4A (charged multivesicular body protein 4A)
- CRIP1 (cysteine rich protein 1)
- CYBRD1 (cytochrome b reductase 1)
- DEPP1 (DEPP autophagy regulator 1)
- DHRS3 (dehydrogenase/reductase 3)
- DUSP4 (dual specificity phosphatase 4)
- EFEMP1 (EGF-like fibulin extracellular matrix protein 1)
- EPAS1 (endothelial PAS domain protein 1)
- ERBB2 (erb-b2 receptor tyrosine kinase 2)
- F13A1 (coagulation factor XIII A chain)
- FABP4 (fatty acid binding protein 4)
- FEZ2 (fasciculation and elongation protein zeta 2)
- FGFR2 (fibroblast growth factor receptor 2)
- GATAD1 (GATA zinc finger domain containing 1)
- GOLGA8B (golgin A8 family member B)
- GSN (gelsolin)
- HDAC5 (histone deacetylase 5)
- HMGA2 (high mobility group AT-hook 2)
- HPGD (15-hydroxyprostaglandin dehydrogenase)
- KCNJ2 (potassium inwardly rectifying channel subfamily J member 2)
- KRT18 (keratin 18)
- KRT19 (keratin 19)
- KRT8 (keratin 8)
- LAMB2 (laminin subunit beta 2)
- MARCKS (myristoylated alanine rich protein kinase C substrate)
- NEAT1 (nuclear paraspeckle assembly transcript 1)
- NEDD9 (neural precursor cell expressed, developmentally down-regulated 9)
- NET1 (neuroepithelial cell transforming 1)
- NOP53 (NOP53 ribosome biogenesis factor)
- OGT (O-linked N-acetylglucosamine (GlcNAc) transferase)
- OLR1 (oxidized low density lipoprotein receptor 1)
- P4HTM (prolyl 4-hydroxylase, transmembrane)
- PDK4 (pyruvate dehydrogenase kinase 4)
- PILRB (paired immunoglobin like type 2 receptor beta)
- PRSS23 (serine protease 23)
- PTCH1 (patched 1)
- RBKS (ribokinase)
- RNASE1 (ribonuclease A family member 1, pancreatic)
- S100P (S100 calcium binding protein P)
- SMAD3 (SMAD family member 3)
- SORL1 (sortilin related receptor 1)
- SSR4 (signal sequence receptor subunit 4)
- TARBP1 (tRNA guanosine 2 -O-methyltransferase TARBP1)
- TBC1D8 (TBC1 domain family member 8)
- TFF1 (trefoil factor 1)
- TFPI (tissue factor pathway inhibitor)
- TFPI2 (tissue factor pathway inhibitor 2)
- TGFBR2 (transforming growth factor beta receptor 2)
- TGFBR3 (transforming growth factor beta receptor 3)
- TM4SF1 (transmembrane 4 L six family member 1)
- TNFRSF21 (TNF receptor superfamily member 21)
- TXNIP (thioredoxin interacting protein)

Decreased expression (48):
- GBP1 (guanylate binding protein 1)
- MMP12 (matrix metallopeptidase 12)
- COL1A2 (collagen type I alpha 2 chain)
- CEACAM7 (CEA cell adhesion molecule 7)
- SORD (sorbitol dehydrogenase)
- IL1RN (interleukin 1 receptor antagonist)
- TFRC (transferrin receptor)
- PGK1 (phosphoglycerate kinase 1)
- GCH1 (GTP cyclohydrolase 1)
- TUBG1 (tubulin gamma 1)
- PLOD2 (procollagen-lysine,2-oxoglutarate 5-dioxygenase 2)
- CA12 (carbonic anhydrase 12)
- IDI1 (isopentenyl-diphosphate delta isomerase 1)
- RAB5IF (RAB5 interacting factor)
- MT1M (metallothionein 1M)
- IL13RA2 (interleukin 13 receptor subunit alpha 2)
- GINS2 (GINS complex subunit 2)
- IGFBP5 (insulin like growth factor binding protein 5)
- BNIP3 (BCL2 interacting protein 3)
- POLE2 (DNA polymerase epsilon 2, accessory subunit)
- MCM10 (minichromosome maintenance 10 replication initiation factor)
- TMEM158 (transmembrane protein 158)
- GSTM3 (glutathione S-transferase mu 3)
- CDC25A (cell division cycle 25A)
- CDC6 (cell division cycle 6)
- ARPC5L (actin related protein 2/3 complex subunit 5 like)
- CCL20 (C-C motif chemokine ligand 20)
- ITPR1 (inositol 1,4,5-trisphosphate receptor type 1)
- MICAL2 (microtubule associated monooxygenase, calponin and LIM domain containing 2)
- HSPA14 (heat shock protein family A (Hsp70) member 14)
- CSTA (cystatin A)
- REEP1 (receptor accessory protein 1)
- NEFL (neurofilament light chain)
- PPIF (peptidylprolyl isomerase F)
- INSIG1 (insulin induced gene 1)
- CXCL8 (C-X-C motif chemokine ligand 8)
- TDO2 (tryptophan 2,3-dioxygenase)
- P4HA2 (prolyl 4-hydroxylase subunit alpha 2)
- FADS1 (fatty acid desaturase 1)
- GAL (galanin and GMAP prepropeptide)
- PI3 (peptidase inhibitor 3)
- FDFT1 (farnesyl-diphosphate farnesyltransferase 1)
- TRAPPC3 (trafficking protein particle complex subunit 3)
- AK4 (adenylate kinase 4)
- DDIT4 (DNA damage inducible transcript 4)
- MYBL2 (MYB proto-oncogene like 2)
- SDC2 (syndecan 2)
- DBI (diazepam binding inhibitor, acyl-CoA binding protein)

Gene list: BRD-K72636697_QL-X-138_PC3_24_h_3.33_um
